# AA-59-HG56_0.1uM

Organism: Homo sapiens
Source: Harmonizome dataset NIBR DRUG-seq U2OS MoA Box Gene Expression Profiles
Set type: drug perturbation
Association: gene-drug perturbation associations by differential expression of gene following drug perturbation
Measurement: gene expression by RNA-seq

Dose=0.1uM, Metolazone, Carbonic Anhydrase Type VII Inhibitors targeting CA4, CA5A, CA7, CA12, CA5B (Novartis, 4170)

Increased expression (112):
- PRDX2 (peroxiredoxin 2)
- FKBP1A (FKBP prolyl isomerase 1A)
- TNF (tumor necrosis factor)
- C12orf57 (chromosome 12 open reading frame 57)
- UBTF (upstream binding transcription factor)
- RPL28 (ribosomal protein L28)
- OLFML3 (olfactomedin like 3)
- SERP1 (stress associated endoplasmic reticulum protein 1)
- EIF5AL1 (eukaryotic translation initiation factor 5A like 1)
- PHPT1 (phosphohistidine phosphatase 1)
- RPS18 (ribosomal protein S18)
- COX8A (cytochrome c oxidase subunit 8A)
- APEH (acylaminoacyl-peptide hydrolase)
- NDUFA11 (NADH:ubiquinone oxidoreductase subunit A11)
- LGALS1 (galectin 1)
- PPDPF (pancreatic progenitor cell differentiation and proliferation factor)
- UBE2C (ubiquitin conjugating enzyme E2 C)
- TIMM8B (translocase of inner mitochondrial membrane 8 homolog B)
- POLR2L (RNA polymerase II, I and III subunit L)
- KRT18 (keratin 18)
- CUEDC2 (CUE domain containing 2)
- MICOS13 (mitochondrial contact site and cristae organizing system subunit 13)
- MRPL37 (mitochondrial ribosomal protein L37)
- CORO1C (coronin 1C)
- RPL37A (ribosomal protein L37a)
- EIF3E (eukaryotic translation initiation factor 3 subunit E)
- CSNK2B (casein kinase 2 beta)
- GPC1 (glypican 1)
- SNRPD2 (small nuclear ribonucleoprotein D2 polypeptide)
- SNRPB (small nuclear ribonucleoprotein polypeptides B and B1)
- RPS15 (ribosomal protein S15)
- VAPA (VAMP associated protein A)
- NDUFA3 (NADH:ubiquinone oxidoreductase subunit A3)
- CDC20 (cell division cycle 20)
- PRAF2 (PRA1 domain family member 2)
- HSD17B10 (hydroxysteroid 17-beta dehydrogenase 10)
- RPS5 (ribosomal protein S5)
- PRRX2 (paired related homeobox 2)
- SEC61A1 (SEC61 translocon subunit alpha 1)
- GSTP1 (glutathione S-transferase pi 1)
- MVP (major vault protein)
- NDUFA13 (NADH:ubiquinone oxidoreductase subunit A13)
- APRT (adenine phosphoribosyltransferase)
- TBCB (tubulin folding cofactor B)
- PDZD2 (PDZ domain containing 2)
- TPM2 (tropomyosin 2)
- PCBP2 (poly(rC) binding protein 2)
- KRT17 (keratin 17)
- LSM7 (LSM7 homolog, U6 small nuclear RNA and mRNA degradation associated)
- AXL (AXL receptor tyrosine kinase)
- SSNA1 (SS nuclear autoantigen 1)
- CAVIN1 (caveolae associated protein 1)
- RPS6KB2 (ribosomal protein S6 kinase B2)
- SRMS (src-related kinase lacking C-terminal regulatory tyrosine and N-terminal myristylation sites)
- NDUFB10 (NADH:ubiquinone oxidoreductase subunit B10)
- AKT1S1 (AKT1 substrate 1)
- CIB1 (calcium and integrin binding 1)
- SNRPA (small nuclear ribonucleoprotein polypeptide A)
- EXOSC4 (exosome component 4)
- UBC (ubiquitin C)
- POLR2I (RNA polymerase II subunit I)
- NDUFV3 (NADH:ubiquinone oxidoreductase subunit V3)
- MZT2B (mitotic spindle organizing protein 2B)
- MZT2A (mitotic spindle organizing protein 2A)
- TARBP2 (TARBP2 subunit of RISC loading complex)
- RFPL4B (ret finger protein like 4B)
- RABAC1 (Rab acceptor 1)
- SDSL (serine dehydratase like)
- BCAR1 (BCAR1 scaffold protein, Cas family member)
- LIF (LIF interleukin 6 family cytokine)
- UBXN1 (UBX domain protein 1)
- CNFN (cornifelin)
- MFAP2 (microfibril associated protein 2)
- THAP7 (THAP domain containing 7)
- STK25 (serine/threonine kinase 25)
- DENND10 (DENN domain containing 10)
- PAFAH1B3 (platelet activating factor acetylhydrolase 1b catalytic subunit 3)
- PEX14 (peroxisomal biogenesis factor 14)
- GPX1 (glutathione peroxidase 1)
- CDK17 (cyclin dependent kinase 17)
- TUBB (tubulin beta class I)
- FAU (FAU ubiquitin like and ribosomal protein S30 fusion)
- AGTRAP (angiotensin II receptor associated protein)
- IMPDH2 (inosine monophosphate dehydrogenase 2)
- RPL36A-HNRNPH2 (RPL36A-HNRNPH2 readthrough)
- HSPB1 (heat shock protein family B (small) member 1)
- COX6B1 (cytochrome c oxidase subunit 6B1)
- RNF145 (ring finger protein 145)
- TANK (TRAF family member associated NFKB activator)
- TIMP1 (TIMP metallopeptidase inhibitor 1)
- TMEM258 (transmembrane protein 258)
- TRAP1 (TNF receptor associated protein 1)
- EDF1 (endothelial differentiation related factor 1)
- ECI1 (enoyl-CoA delta isomerase 1)
- SSR4 (signal sequence receptor subunit 4)
- PCOLCE (procollagen C-endopeptidase enhancer)
- ECHS1 (enoyl-CoA hydratase, short chain 1)
- TIMM50 (translocase of inner mitochondrial membrane 50)
- BOP1 (BOP1 ribosomal biogenesis factor)
- PRMT1 (protein arginine methyltransferase 1)
- WDR46 (WD repeat domain 46)
- RPL31 (ribosomal protein L31)
- PRR11 (proline rich 11)
- LMNA (lamin A/C)
- SAP30BP (SAP30 binding protein)
- TIMM17B (translocase of inner mitochondrial membrane 17B)
- PNKD (PNKD metallo-beta-lactamase domain containing)
- PTOV1 (PTOV1 extended AT-hook containing adaptor protein)
- EMP3 (epithelial membrane protein 3 (MAM blood group))
- PLIN3 (perilipin 3)
- CTSD (cathepsin D)
- HSD17B11 (hydroxysteroid 17-beta dehydrogenase 11)

Decreased expression (78):
- ACTG1 (actin gamma 1)
- RPS23 (ribosomal protein S23)
- TPT1 (tumor protein, translationally-controlled 1)
- RPL9 (ribosomal protein L9)
- HDDC2 (HD domain containing 2)
- TOR1A (torsin family 1 member A)
- RPL3 (ribosomal protein L3)
- RBM3 (RNA binding motif protein 3)
- RSAD1 (radical S-adenosyl methionine domain containing 1)
- NME1-NME2 (NME1-NME2 readthrough)
- CAP1 (cyclase associated actin cytoskeleton regulatory protein 1)
- COX6C (cytochrome c oxidase subunit 6C)
- PTGES3 (prostaglandin E synthase 3)
- RPL10A (ribosomal protein L10a)
- RPL34 (ribosomal protein L34)
- CENPW (centromere protein W)
- RPS4X (ribosomal protein S4 X-linked)
- MTHFD2 (methylenetetrahydrofolate dehydrogenase (NADP+ dependent) 2, methenyltetrahydrofolate cyclohydrolase)
- TAF9 (TATA-box binding protein associated factor 9)
- EIF1 (eukaryotic translation initiation factor 1)
- PRKRA (protein activator of interferon induced protein kinase EIF2AK2)
- RSL24D1 (ribosomal L24 domain containing 1)
- PAFAH1B1 (platelet activating factor acetylhydrolase 1b regulatory subunit 1)
- TPM1 (tropomyosin 1)
- ELAVL1 (ELAV like RNA binding protein 1)
- RPL4 (ribosomal protein L4)
- DDX17 (DEAD-box helicase 17)
- RPS6 (ribosomal protein S6)
- MTCH1 (mitochondrial carrier 1)
- RPL5 (ribosomal protein L5)
- ABI2 (abl interactor 2)
- S100A10 (S100 calcium binding protein A10)
- MAPRE1 (microtubule associated protein RP/EB family member 1)
- KCNJ3 (potassium inwardly rectifying channel subfamily J member 3)
- CALM2 (calmodulin 2)
- PJA1 (praja ring finger ubiquitin ligase 1)
- BAG2 (BAG cochaperone 2)
- COMMD6 (COMM domain containing 6)
- RPS20 (ribosomal protein S20)
- HNRNPAB (heterogeneous nuclear ribonucleoprotein A/B)
- RAN (RAN, member RAS oncogene family)
- RPS27A (ribosomal protein S27a)
- EEF1A1 (eukaryotic translation elongation factor 1 alpha 1)
- PLEKHG2 (pleckstrin homology and RhoGEF domain containing G2)
- MAGEA4 (MAGE family member A4)
- TARDBP (TAR DNA binding protein)
- ARPC2 (actin related protein 2/3 complex subunit 2)
- TUBB6 (tubulin beta 6 class V)
- SELENOK (selenoprotein K)
- TRIM44 (TRIM family member 44)
- CCDC51 (coiled-coil domain containing 51)
- IGBP1 (immunoglobulin binding protein 1)
- RPS8 (ribosomal protein S8)
- OLA1 (Obg like ATPase 1)
- DCAF12 (DDB1 and CUL4 associated factor 12)
- MAPK1IP1L (mitogen-activated protein kinase 1 interacting protein 1 like)
- TOMM34 (translocase of outer mitochondrial membrane 34)
- LAPTM4B (lysosomal protein transmembrane 4 beta)
- NPM1 (nucleophosmin 1)
- RPL27 (ribosomal protein L27)
- PRAME (PRAME nuclear receptor transcriptional regulator)
- ATP6V0C (ATPase H+ transporting V0 subunit c)
- TRO (trophinin)
- DR1 (down-regulator of transcription 1)
- TMX2 (thioredoxin related transmembrane protein 2)
- SUMO2 (small ubiquitin like modifier 2)
- LAMTOR5 (late endosomal/lysosomal adaptor, MAPK and MTOR activator 5)
- MOB3C (MOB kinase activator 3C)
- PITPNB (phosphatidylinositol transfer protein beta)
- G3BP2 (G3BP stress granule assembly factor 2)
- ZFAND3 (zinc finger AN1-type containing 3)
- ANXA5 (annexin A5)
- SERINC1 (serine incorporator 1)
- RPL7 (ribosomal protein L7)
- ATP5PF (ATP synthase peripheral stalk subunit F6)
- PTCD3 (pentatricopeptide repeat domain 3)
- ARHGAP23 (Rho GTPase activating protein 23)
- PIF1 (PIF1 5'-to-3' DNA helicase)

Link: https://pubchem.ncbi.nlm.nih.gov/compound/4170
